RELL2
Homo sapiens, CM4AI KOLF21J CRISPRi Gene Perturbation Atlas, Harmonizome

Up-regulated genes (247):
ABCA10, ABCA2, ABCB11, ACP4, ACY3, ADAMTS13, ADPRHL1, ADRB1, AIRE, AKR1B10, ALKAL1, AMER3, ANKRD11, ANKRD61, ARHGDIB, ARL5C, ARPC5L, ARSF, ASIC4, ATOH1, ATP13A5, ATP6V0D2, B3GNT6, BAHCC1, BRICD5,
BTC, C1orf105, C20orf144, C2CD4B, C8orf89, CALHM2, CBLIF, CBLN3, CCDC87, CCN5, CCN6, CD27, CD300LF, CD5, CD69, CEP250, CFAP299, CHAD, CHPF, CIMAP2, CISH, CLDN5, CLEC14A, CLEC2B, CNNM4,
COL20A1, CORO6, COX8C, CPSF4L, CTF1, CTSS, CUL1, CXCL16, CYRIA, DCLK2, DCST1, DEFB105A, DEFB134, DIO1, DLG2, DLX3, DNAH12, DNMT3B, DPPA3, DPRX, DUXB, EDN1, EFCAB11, EPPIN, ETV2,
F11, F5, FABP2, FAM13B, FAM177B, FAM221B, FAM240A, FAM9C, FATE1, FBXL4, FCRL4, FIGN, FITM1, FOXP3, FPR1, GABRA6, GAD1, GADD45GIP1, GALR1, GARIN4, GNLY, GPR151, GPR50, GPR68, GRK1,
GSTT2B, HAL, HDHD3, HOGA1, HOXB1, HRH2, HSPB6, HTR3B, IGFALS, IL40, ITPRID1, KASH5, KCNC2, KCNK4, KIF21B, LCP1, LCP2, LKAAEAR1, LOC112694756, LOC122526780, LPA, LRRC10B, LRRC46, LRRC66, LY6G5C,
MAP3K19, MAPK15, MBOAT1, MEI1, MFNG, MOS, MPDU1, MSC, MTHFR, NANOS2, NAT16, NCOA2, NECTIN1, NFILZ, NHERF1, NLRP7, NPFFR1, NPIPB8, NRBP1, NRN1, NUB1, NUTM2B, NUTM2F, NWD2, OLIG2,
OR1B1, OR52E6, OR56A3, OSBPL3, P2RX3, P2RY13, P2RY6, PCDHA3, PCDHB10, PCDHB8, PCDHGA9, PCDHGB5, PENK, PEX7, PF4V1, PGLYRP2, PHF20, PHF24, PHRF1, PIGZ, PLA1A, PLK5, PODXL, POLL, PPP4R2,
PPY, PRKDC, PROC, PSG8, PTGER2, PTH2, PTPN20, PYGO1, RBM14, RIOX2, RNF141, RNF175, RNF213, RSPH6A, SALL3, SCG2, SCNN1G, SEL1L2, SGPP2, SH3BGRL3, SLA2, SLC2A3, SLC46A2, SLC6A13, SMG5,
SNTN, SPAM1, SPMAP2L, SPMIP11, SRMS, ST6GAL1, STATH, STRA8, SULT2A1, SYTL3, TAS2R41, TDRD1, TDRD10, THBD, TMEM119, TMEM190, TMEM272, TMPRSS11A, TMPRSS6, TNIP3, TOP2A, TPH1, TRIM55, TRIM7, TRIT1,
TSPAN19, TSPO2, TSSK4, TTLL13, TUBA4B, UBE2L3, UCP3, UGGT1, UGT2B7, USH1G, UTS2R, UVSSA, WDR62, WDR70, WT1, XPO4, ZMAT2, ZNF132, ZNF492, ZNF624, ZNF7, ZNF804B
